Organism: Homo sapiens
Source: Enrichr library RNAseq Automatic GEO Signatures Human
Set type: genes differentially expressed between conditions of a GEO RNA-seq study

Up-regulated or higher (250):
SLC32A1 ULBP2 NCKAP1 DNM3 SLC6A17 CPNE4 AFAP1 COL25A1 GSK3B DGKH LRPPRC DACH1 LSAMP GLRA2 CAPZA2 ABI2 ADGRL2 CADPS SYT4 PLXNA2 PCDHGB4 RCAN2 CD24 CTNNB1 SIAH3
OXCT1 ADCY1 IVNS1ABP MPC1 GUCY1A1 CALCR PPP1R9A INTS7 CBX3 GNG7 SCN9A PEG10 EXTL2 FRAS1 GABRG1 PRICKLE1 PCGF5 SEMA3A CALY CUL4B CLVS1 DGKI AKAP12 KIAA0513 GABRA2
VSNL1 LGALS8 GALNT2 NDFIP2 BZW1 ADAM22 TMEM196 PAM CHODL PDYN ARL4C ADGRG1 SST SLITRK6 SIX3 OLFM3 ZDBF2 LMO4 VGF UBL3 SLC8A1 COL5A2 ZCCHC12 PDE1C LIX1
TSC22D1 DCX GPC3 KIF21B IDI1 UQCRB NPAS4 STMN2 CAMSAP2 RAP1GAP PRKCB PRKAA2 UTRN FOXP1 DGKK GPR153 INA LNPEP PPP1CB BRINP1 ID4 HS3ST4 SYT13 PPFIA2 GNB4
NEGR1 LIN7A LMO3 PCDH9 FAT3 SV2C PTPRT RND3 PPP1R1B MYH10 PPARGC1A KCTD16 CXADR ATP2B2 LARGE1 NELL1 P2RY1 SYNGAP1 PLCXD3 RYR2 LGI2 TMCC2 SERINC1 RCBTB1 XPR1
CYCS GLCCI1 PLXDC2 RADX BCHE B3GALT2 HECTD4 CS KCNA2 EIF3E NGEF ADAM23 DLX6 PREPL RAB3B HSPD1 TP53BP1 STAC2 GRAMD1B SMARCA2 PAK6 NEFL APP CNTFR TMOD2
PCDH20 PGM2L1 ESRRG GABRB3 TMEM167A NCALD EFNA5 SOX11 SMYD2 KIF1B HSD17B12 IQSEC1 ATP8B4 PLCL2 GABRA5 TLE2 HCN1 LBH BBX TMSB4X NR4A3 RNF152 KLHL13 ACTG1 MEIS1
IFT57 PIK3R1 BLCAP SLC9A7 LDHB CDH7 GDF11 ATP1B1 CALCRL GAD2 NPTXR MAP2 SCRN1 ABCA3 FAM3C CKAP5 ATP2A2 BTBD8 TANC1 SLC24A2 AGAP2 MN1 DOCK10 RLIM ATP6V1A
MDH1 CCDC88C FZD3 GPR63 PTPRN TMEM178B LPGAT1 MAMLD1 TTBK2 PTPRG LINC02693 BACH2 NEFM SIKE1 CHST11 ZNF503 GPR12 SLC7A8 FOSL2 NBEA CBX5 C3orf70 SPHKAP FASN TMTC1
OBSCN KIF5C NTRK3 CLTC EIF4EBP2 L1CAM NPNT TENM3 TH CHRM5 UBASH3B B3GNT2 FOS NETO1 MTUS1 GOT1 ARPC5 ELL2 AKAP13 CNN2 MEGF8 RGS7BP VCAN MTUS2 PLXNA4

Down-regulated or lower (250):
EDNRB, SLC35F2, KANK3, FAM107A, GSN, MIR9-1HG, THEM6, ACKR3, TRH, ERBB4, OTOGL, BAALC, GRIA4, TNFAIP8, AGBL4, PDGFD, OGT, AHNAK, SCD5, FZD8, CADM1, DIPK2A, TLL1, NDST4, CRABP2,
CTC1, MDK, CDH10, TRHDE, SLITRK1, SHANK1, ZNF354C, SEMA6A, SAMD4A, DCDC1, ST3GAL1, IGSF11, GJD2, AGT, TPBG, IGFBP7, CNTNAP4, FSTL1, ANXA11, GALR1, ADCY2, CDH13, PCDH11X, FABP7, ITGA9,
WLS, SPOCK3, SSTR2, SNRNP25, LAMA4, EOMES, FKBP10, ADCYAP1R1, SEMA5B, CLSTN2, FAT1, TSPAN11, CXXC5, RHOC, CDH20, ADGRV1, ZNF385B, CDKN1A, CIART, IFITM1, H2AC17, PXYLP1, CA12, ETV1, CADPS2,
ITPKB, GFRA2, SHISAL1, MAGEH1, UST, GOLIM4, MYC, PLD5, SPON1, TRPC4, PDE1A, PPM1E, CNTN4, CADM3, TFF3, PTN, EGFEM1P, AFF1, MSN, IGFBP5, SLC1A3, NTNG1, BRINP2, ZNF37A, MDGA1,
TCEAL2, PON2, NOG, BRINP3, PCDHGB6, ZEB2, BNC2, RMND5A, TSPAN7, KCTD15, CD44, HS3ST1, SPARCL1, GRIA1, SPARC, MXRA7, WNT5A, SERPINH1, LY6E, ANXA2, PHACTR3, BMP3, THSD7B, H3C10, KLHL14,
KCNC2, FBN2, NNAT, LRIG1, H1-2, TGFA, DKK3, ATP9B, ZNF562, ANKRD36BP2, EMC10, PBX3, GRID2, BTBD3, SLC17A6, SYT3, CDH23, PTPRK, LAMA1, SAT1, MLC1, HEG1, ABCA1, PDZRN3, CLU,
ANXA5, CHRM2, NEUROD6, LAPTM4B, MATN2, BEX5, CCN2, COL4A5, GRM8, LAMC1, APOE, RP11-327P2.7, FRZB, NQO1, TMTC2, ALCAM, GARNL3, ZNF441, SYBU, CDK14, EML5, SIPA1L1, IGFBP2, SLC1A6, SYT11,
DSCAM, RASGRF2, C1orf115, CNTN3, STK32A, INSM2, SFMBT2, KCNK9, RASSF8, ANXA6, MITF, ARHGAP31, ZIC3, PPP4R4, KCNIP1, MINAR1, POU3F3, GALNTL6, LMO7, CXCR4, TNC, ZIC1, NXPH1, MXD4, WNT7A,
IPCEF1, FREM2, KCNB2, LYNX1, LRP1B, LDLRAD3, PSAT1, SALL1, UNC5C, ARHGEF6, LRRC4B, CRH, PELI2, IGSF21, HOMER2, RCN1, NOTCH2, CAMK1D, MMP14, CACNA2D1, LHFPL6, PCDH8, EYA4, VIM, TACR1,
TAFA2, DLX1, MYO16, GNG12, PLTP, CDHR1, GRM1, LY6H, ADARB2, PREX1, NRG3, TIAM1, PAX6, MEGF10, TRPS1, NRP2, FAM124A, ZNF423, DUSP6, BMP7, NES, MGLL, ATP1A2, MBP, CPNE6

Gene list: App Endosomal B-Ctfs Ab GSE128343 2
Study: GSE128343
